Organism: Rattus norvegicus
Source: Enrichr library DrugMatrix
Set type: genes differentially expressed in rat or human cells and tissues after a compound
Resource: https://ntp.niehs.nih.gov/drugmatrix/

Up-regulated or higher (295):
Abi3bp Acp5 Acta2 Acyp1 Adam10 Adprs Adra1b Ak3 Akr1a1 Alox15 Amy2-ps2 Anapc2 Anxa1 Anxa5 Arap1 Arhgap27 Arhgap45 Arhgdib Arpc1b Asic3 Atp1a3 Atp1b3 Atp5f1c Atp5mc2 B3gnt7
Bach1 Banf1 Bin1 Bpgm C17h6orf62-ps1 C19h1orf198 C1h19orf12 C1qb C9h2orf69 Canx Capn15 Cav1 Cavin2 Ccl5 Ccng1 Ccr7 Cd36 Cd37 Cd44 Cd48 Cd63 Cd8a Cdc25b Cdc42 Cdipt
Cdkn1a Cela1 Cfl1 Chd3 Chd4 Clec4a3 Clic5 Clps Clu Cnn2 Coa5 Col4a1 Copb2 Cotl1 Cp Cpa1 Cpb1 Csrp1 Ctss Cxcl10 Cxcl12 Cyp1a1 Dapk1 Dazap1 Ddx24
Dennd2b Dhrs1 Dock8 Dstn Dusp2 Dusp7 Eef1g Eef2 ELA2 Entrep3 Etnk1 Ets1 Exoc3l4 Faap24 Fbln5 Fbxl5 Fcmr Fcnb Fermt3 Fgl2 Fkbp1a Flna Fmnl1 Foxa3 Foxn3
Fth1 Gabarap Gatad2b Gdi2 Gga3 Ggh Gja1 Glmp Gp2 Gpha2 Gpnmb Gpsm3 Gsr Gstt3 Hck Herpud1 Hfe Hmga2 Hmox1 Hspa5 Hspg2 Ibsp Id3 Il2rg Inhbe
Irf1 Itgb2 Itm2c Jak3 Jchain Kcna2 Khk Kmt2b Lage3 Lamp1 Lat Lck Leng9 Limd2 LOC100125365 LOC100910973 LOC120101643 LOC641523 Lrba Lsp1 Ltbp4 Lyz2 Mag Map2k5 Marcksl1
Mat2b Mbd3 Med1 Mesd Mfge8 Mgat1 Mgp Mmp2 Mob1a Mtus1 Mxd4 Myadm Myh9 Myo1g Nedd4 Nherf1 Nop53 Notch1 Npc2 Npm1 Nptxr Npy Nrep Numb Orm1
Ostf1 Oxa1l P4hb Papss1 Pcmtd2 Pcolce Pdia3 Peli1 Phf2 Phlda3 Pias1 Pik3cd Pilrb2l2 Pip5k1c Pkd2 Pla2g1b Plac8 Pld2 Pnrc1 Pnrc2 Pola2 Popdc2 Ppm1f Ppp1r18 Ppp2r1b
Ppp3r1 Ppp4r3a Prdx1 Prg2 Prpsap2 Psmb9 Psmc2 Psmc4 Psmd11 Ptpn7 Ptprc Pttg1ip Pum2 Rab3ip Rab8b Rack1 Rai14 Rarres2 Rasa3 Rassf5 Rbm39 Rfc1 RGD1561181 Rhoc Rhog
Rnf10 Rpl10 Rpl10a Rpl12 Rpl39 Rps11 Rps15 Rps19 Rps6 Rpsa Rrp7a RT1-Da RT1-DMa RT1-DMb Rtl8a Sars1 Selenop Selenow Septin5 Serping1 Sert1 Sesn1 Setd1a Sh2d3c Shisa5
Sit1 Slc48a1 Slc7a12 Slk Slpi Smad5 Smco4 Smim14 Smpd1 Sparc Spon2 Sptbn1 Srgn Srrm2 Srsf5 Strn4 Sycn Sypl1 Tagln Tcf7 Thada Tln1 Tln2 Tmbim6 Tmcc2
Tmed10 Tmed2 Tnf Tnfsf12 Tns1 Tpm2 Tpm4 Tpt1 Tspan12 Ttyh3 Vcam1 Vegfa Vim Vps51 Wipf1 Ypel3 Zeb1 Zfp36 Zfp410 Zfx

Down-regulated or lower (305):
Cib1, Rbbp6, Hk1, Gypc, Gata1, Prdx2, Aurkb, Cnot10, Vps72, Wdr1, Rsad2, Notch2, Vdac3, Bola3, Ankmy2, Hbs1l, Slc40a1, Fen1, Emc3, Ctbp1, Hmbs, Nedd8, Sdhb, Cdca8, Zfand6,
Slc16a1, Abcb10, Rapsn, Rrm1, Alas2, Mthfd2, Tyrobp, Orc6, Psmb7, Eif5b-ps1, Ece1, Brd7, Tcf19, Glod5, Tceal8, Pacsin2, Arhgap11a, Acsl4, Nlgn2, Cdh1, Hmgn3, Pop7, Laptm5, Marchf6, Mmp14,
Cdc50a, Shmt2, Clk3, Dhrs11, Alad, Rpl32, Espl1, Baat, Ca2, Ndufa3, Rps8, Nup93, Prc1, Ap2m1, Lypla2, Adss2, Afg3l2, Cblb, Gars1, Tsc22d4, Sfpq, Fam117a, Prph, Gpcpd1, Ankrd10,
Sod1, Slc39a8, Mier1, Fam120a, Ikzf5, Abi1, Kntc1, Mrps5, Psmd2, Ubl3, Pabir1, Cdkn2c, Pnp, Tmem256, Pon2, Hmgb2, Dnajc9, Uqcrh, St3gal5, Cic, Hspe1, Selenof, HIAT1, Rbm3, Tbca,
Rpp30, Rps5, C1h9orf40, Mta2, C1qbp, Amfr, Rpl21, Rps20, Mcm5, Cenpt, Gadd45a, Rita1, Ndufa5, Mrps12, Uhrf2, Vdac2, Rnpc3, Mrpl41, Tmpo, RGD1563521, Trak2, Arrb2, Hcfc1r1, Baz1b, Sdcbp,
Urod, Mrps33, Cks2, Zfp644, Eef1b2, Anp32e, Memo1, Fbl, Lig1, Tacr1, Pdcd6ip, Hemgn, Cpeb4, Pacc1, Fbxo9, Asns, Rps10, Snrnp27, Ncapd2, Timm10, Lsm5, Nup210, Cdca4, Ran, Vdr,
Fn3k, Nedd4l, Racgap1, Wapl, Mknk1, Adora3, Bcas2, Mdc1, Kgd4, Rbis, Txn1, Ppp1r9b, Ube2l6, Rps7-ps20, Rbbp7, Lyl1, Tmem14c, Cdk1, Snrpb, Ptprj, Minpp1, Tubb4b, Fcna, RGD1564906, Eif2s1,
Xpo7, Cops2, Pecr, Larp4b, Glul, Nfe2, Ldha, Rbm10, Ip6k1, Pgap6, Skap2, Pcbp1, Il18, Cbx5, Cops4, Nxt1, Haus4, Tubb5, Phb2, Ceacam9, Chmp5, Bnip3l, Ciao2b, Kcnn4, Bzw2,
Kel, Rnps1, Ddx54, Uba2, Mybl2, Serpini2, Nsun2, Ybx3, Oas1k, Hmgn1, Hnrnpm, Kmt5a, Luc7l2, Hspa8, Atp5mc3, H2az2, Mki67, Gins1, Usp18, Zc3h15-ps3, Lamtor2, Atp6v0b, Rexo2, Emb, Smox,
Srd5a3, Atp5f1a, Cndp1, Ptcd3, Stk38, Snx3, Usp5, C1qa, Serbp1, Ccna2, Mob2, Mpst, Ptpn6, Ahcy, Stmn1, Cnp, Tfrc, Pfdn2, Ranbp9, Ndufb8, Chchd3, Stradb, Tm9sf4, Cdk11bl1, Vamp2,
Abhd8, Nfib, Kifc1, Btf3, Gclc, LOC120102456, Rpl35a, Ube2j2, Pck2, Ppa1, Tcp1, Rpl23, Cltc, Ypel4, Vamp4, Pklr, Ccl6, Dut, Guk1, Cdv3l1, Ankrd13c, Spc24, Ckap5, Tardbp, Psma4,
Akt2, Cyb5a, Zup1, Park7, Incenp, Fam174a, Rec114, Ptpa, Urah, Nipsnap3a, Churc1, Mrfap1, Hprt1, Fancd2, Clta, Snrpel1, Samd9, Irf7, Atad2, Cdc45, Aif1, LOC690109, Coq3, Ppp1cb, Psmb4,
Tuba1b, Carhsp1, Pitpnb, Lgals3bp, Eif5

Gene set: Doxorubicin-3 mg/kg in Saline-Rat-Spleen-1d
